# Bimiralisib_HepG2/C3A

Organism: Homo sapiens
Source: Harmonizome dataset Tahoe Therapeutics Tahoe 100M Perturbation Atlas
Set type: drug perturbation
Association: gene-drug perturbation associations by differential expression of gene following drug perturbation
Measurement: gene expression by RNA-seq

Bimiralisib perturbation in HepG2/C3A cell line (Tahoe Therapeutics)

Increased expression (100):
TPT1, RPS12, RPS6, DSPP, RPL37A, ENO1, RPS8, RPL11, IGFBP1, HSP90AB1, GAPDH, RPL26, RPS27A, BNIP3, RPS29, RPL23, PLCB1, RPL31, TF, RPS3, RPS14, VCL, ANKRD1, RACK1, RPS24,
RPS19, SERPINA3, RPLP2, CP, RPL5, RPS23, NAP1L1, RPL9, RPS17, ISG15, FTL, RPL12, RPS25, LMCD1, KLF6, PLOD2, B2M, DHRS2, RPLP0, PDLIM5, ENAH, RPS13, EIF3A, RPLP1, RPL19,
NPM1, PTPRK, RALGAPA2, BPTF, FOXP1, RPS10, DSTN, IFI6, ANKRD12, PTP4A1, PAWR, ITGAV, TXNIP, CLEC16A, RPL34, HSP90AA1, PTCHD4, ITPR2, ZBTB20, RPL7, RPL36, KYNU, CFB, EXT1, PRRC2C,
PTPRF, KTN1, DSCAM, RPL18, SIK3, GOLGA4, RPS21, RPS16, SLC23A1, RPS2, SVIL, AKR1C1, SAMD4A, NACA, RPL10A, RPL27, HNMT, SLC20A2, RPL7A, DNAJA1, RPL38, RPL32, RPL37, APOC1, RPL21

Decreased expression (100):
- SERPINA1 (serpin family A member 1)
- SERPINE1 (serpin family E member 1)
- MAML2 (mastermind like transcriptional coactivator 2)
- GMDS (GDP-mannose 4,6-dehydratase)
- ITGA2 (integrin subunit alpha 2)
- SLC38A2 (solute carrier family 38 member 2)
- DCBLD2 (discoidin, CUB and LCCL domain containing 2)
- TIMP1 (TIMP metallopeptidase inhibitor 1)
- EHBP1 (EH domain binding protein 1)
- FNDC3B (fibronectin type III domain containing 3B)
- ASPH (aspartate beta-hydroxylase)
- MT2A (metallothionein 2A)
- ITGB1 (integrin subunit beta 1)
- NPAS2 (neuronal PAS domain protein 2)
- ELL2 (elongation factor for RNA polymerase II 2)
- FN1 (fibronectin 1)
- AKAP12 (A-kinase anchoring protein 12)
- EGR1 (early growth response 1)
- MAGI2 (membrane associated guanylate kinase, WW and PDZ domain containing 2)
- NKD1 (NKD inhibitor of Wnt signaling pathway 1)
- FRMD5 (FERM domain containing 5)
- ATP10A (ATPase phospholipid transporting 10A (putative))
- ITGB5 (integrin subunit beta 5)
- EPAS1 (endothelial PAS domain protein 1)
- PRAG1 (PEAK1 related, kinase-activating pseudokinase 1)
- FMNL2 (formin like 2)
- APLP2 (amyloid beta precursor like protein 2)
- TMEM123 (transmembrane protein 123)
- ATP1A4 (ATPase Na+/K+ transporting subunit alpha 4)
- NHSL1 (NHS like 1)
- ACSL3 (acyl-CoA synthetase long chain family member 3)
- GRB10 (growth factor receptor bound protein 10)
- PHLDA1 (pleckstrin homology like domain family A member 1)
- VPS54 (VPS54 subunit of GARP complex)
- RUNX1 (RUNX family transcription factor 1)
- SOX5 (SRY-box transcription factor 5)
- EML4 (EMAP like 4)
- SPTBN1 (spectrin beta, non-erythrocytic 1)
- ARL5B (ARF like GTPase 5B)
- RERE (arginine-glutamic acid dipeptide repeats)
- KDM7A (lysine demethylase 7A)
- ACSL4 (acyl-CoA synthetase long chain family member 4)
- FBF1 (Fas binding factor 1)
- FAT1 (FAT atypical cadherin 1)
- IQSEC1 (IQ motif and Sec7 domain ArfGEF 1)
- MCL1 (MCL1 apoptosis regulator, BCL2 family member)
- MALT1 (MALT1 paracaspase)
- ERRFI1 (ERBB receptor feedback inhibitor 1)
- SCD (stearoyl-CoA desaturase)
- HMGA1 (high mobility group AT-hook 1)
- SHB (SH2 domain containing adaptor protein B)
- CRLS1 (cardiolipin synthase 1)
- IGF2 (insulin like growth factor 2)
- TBC1D8 (TBC1 domain family member 8)
- SESTD1 (SEC14 and spectrin domain containing 1)
- ICAM1 (intercellular adhesion molecule 1)
- ACSL5 (acyl-CoA synthetase long chain family member 5)
- RASGRF2 (Ras protein specific guanine nucleotide releasing factor 2)
- A2M (alpha-2-macroglobulin)
- KCMF1 (potassium channel modulatory factor 1)
- SPSB1 (splA/ryanodine receptor domain and SOCS box containing 1)
- SPRED2 (sprouty related EVH1 domain containing 2)
- NDRG1 (N-myc downstream regulated 1)
- SLC6A14 (solute carrier family 6 member 14)
- JAG1 (jagged canonical Notch ligand 1)
- ASAP2 (ArfGAP with SH3 domain, ankyrin repeat and PH domain 2)
- SNTB1 (syntrophin beta 1)
- HMGA2 (high mobility group AT-hook 2)
- AGO2 (argonaute RISC catalytic component 2)
- RAPGEF5 (Rap guanine nucleotide exchange factor 5)
- TNFRSF10D (TNF receptor superfamily member 10d)
- SPATS2L (spermatogenesis associated serine rich 2 like)
- HPCAL1 (hippocalcin like 1)
- NPR2 (natriuretic peptide receptor 2)
- WDFY2 (WD repeat and FYVE domain containing 2)
- KIAA1217 (KIAA1217)
- FAM135A (family with sequence similarity 135 member A)
- ITGA1 (integrin subunit alpha 1)
- UBASH3B (ubiquitin associated and SH3 domain containing B)
- HOOK2 (hook microtubule tethering protein 2)
- INSIG2 (insulin induced gene 2)
- STK39 (serine/threonine kinase 39)
- ADAM9 (ADAM metallopeptidase domain 9)
- ITPR3 (inositol 1,4,5-trisphosphate receptor type 3)
- PDGFB (platelet derived growth factor subunit B)
- NBAS (NBAS subunit of NRZ tethering complex)
- LYZ (lysozyme)
- ERO1A (endoplasmic reticulum oxidoreductase 1 alpha)
- CSGALNACT2 (chondroitin sulfate N-acetylgalactosaminyltransferase 2)
- UBA6 (ubiquitin like modifier activating enzyme 6)
- TNFRSF10B (TNF receptor superfamily member 10b)
- RREB1 (ras responsive element binding protein 1)
- DOCK5 (dedicator of cytokinesis 5)
- MSI2 (musashi RNA binding protein 2)
- SLC2A3 (solute carrier family 2 member 3)
- TMSB10 (thymosin beta 10)
- ARHGAP5 (Rho GTPase activating protein 5)
- PLEKHA1 (pleckstrin homology domain containing A1)
- YAP1 (Yes1 associated transcriptional regulator)
- RTN4 (reticulon 4)
